Organism: Homo sapiens
Source: Harmonizome dataset CM4AI KOLF21J CRISPRi Gene Perturbation Atlas
Set type: gene perturbation
Association: gene-gene perturbation associations by differential expression of gene A following perturbation of gene B
Measurement: gene expression by RNA-seq

Increased expression (221):
SYCP1 SIGLEC1 GDNF XCL1 ADH1A ASPA TAS2R1 GYPB NUGGC SHCBP1L ESX1 CYP4A11 RASSF10 SLFN11 RHOXF2B FGD2 AKR1C2 FABP1 PCDHB1 FOXA1 CCNB3 NOD2 MYOM3 RFPL3 CRYAA
TPPP OIT3 LVRN SPAG6 SLC10A6 RNASE2 EN2 AMPD1 HMX1 NOP9 GALR2 PTGFR POSTN BSX C3orf22 CRX GNRH2 C10orf53 CRYGB MMP20 GHRH FAM90A11 OPRM1 SRGN PLCZ1
MYEOV FOXC2 DOK2 SPATA22 LY6H GCSAM YIPF7 GBP6 GBP4 SPMIP1 THSD8 TBC1D3I GREP1 UBE2L5 MAJIN H2BW2 H2BC1 IRAG2 VSIG2 TAF1L C1QL2 APOBEC4 LOC124906892 SIM2 ZIC4
WNT11 CLDN2 FAM170A PLCXD3 RASAL3 CCR7 CCR9 GATA6 CSAG1 DYNAP SMCP PXDC1 LRRC70 FRK STARD6 C7 FPR2 GALNT5 A3GALT2 CXCR6 BPI EMX2 PRM1 PLET1 TPSB2
SLC11A1 CPA2 CLRN1 RSPH10B2 FNDC9 CCL22 KCNK3 SLC6A13 RFPL1 RGSL1 CEBPA TESPA1 CLEC4D MUC13 LYL1 GPR61 DAPL1 DAW1 TMPPE MEIS2 CASQ1 TMEM165 BTG4 SCNN1B RASL11A
IL40 DHH ZCCHC12 P2RX2 KLK2 TBX1 ZC3H11D PTPN20 SLC36A3 TBPL2 CPO HSPB9 GPR17 MAEL IL37 PAG1 TGM3 SMYD1 XCR1 PPP1R3A IL12A ZNF676 CD80 TNMD EPO
RP1 LST1 C17orf78 IL33 NGB PHOSPHO1 ROM1 GLT6D1 TAS2R41 LMF2 SFRP4 FBLN7 IL11RA HEBP1 CCDC178 RNF144A USP8 MEGF8 ZNF521 SEC14L6 ADAM15 DENND5A TACO1 ADM ZPBP
ABLIM1 EDNRA GPR19 TYMS PANK3 GLS HBZ ZNF703 PCDHGB1 PCDHB9 GUCY2F NUBPL TWF1 ENOSF1 UNG FAM90A1 RTP1 UBE2D3 CSTA UCP1 PRKCQ PAGR1 CIAO2B OXR1 KRABD3
SALL3 CCAR2 ZNF444 CDT1 LAMA3 LFNG CDKN1A C12orf42 CHMP2A AMZ1 TMEM121B ZNF233 CUEDC2 UBA1 SSR3 SLC2A7 CNGA4 ZMAT3 NPAS3 KRABD5 EIF4G2

Decreased expression (91):
FRMPD2, CYB561D1, PTGER3, LCNL1, TTLL10, SMKR1, LRRIQ4, NEK2, DIO1, TSHZ1, KISS1R, PANO1, DDX4, LCP1, CD8A, MAPK8IP2, ASCL3, GABRG1, DPRX, ADAMTS9, KIF1C-AS1, STRC, SLC17A6, DNAAF6, PPP1R13B,
BCAN, FIMP1, NHLH1, NPIPB9, IDO2, AKR1D1, PCDHA6, LRFN2, CCDC17, IRF5, TEX101, SPEF1, SPDEF, GOLGA8R, CEP70, MCM10, SURF1, HIGD2A, ATP8B2, ANAPC11, GTF2A1L, CD101, PGGT1B, VSTM1, PLIN3,
PIK3IP1, MAGEL2, TMEM179B, YPEL4, C16orf54, SLC25A28, SMCO2, NCK1, GAS7, RPS8, ODAD3, GCHFR, PNMA8C, C6orf163, C3orf18, IFIH1, CLASRP, MRPS26, TIMM8A, SIPA1L2, SAP30, BEAN1, ITPRIPL2, RPS18, HBEGF,
DGAT2, RAB42, ZFHX2, NFKBIZ, MROH1, MOB4, SNN, PTPN5, HPDL, MED19, MYL12B, B3GALT6, AP5Z1, RELB, TGFBR2, ITFG1

Set: CCDC97
coiled-coil domain containing 97.  (NCBI Entrez Gene Database, 90324)
